Organism: Homo sapiens
Source: Harmonizome dataset Carcinogenome Chemical Perturbation Carcinogenicity Signatures
Set type: small molecule perturbation
Association: gene-small molecule perturbation associations by differential expression of gene following small molecule perturbation
Measurement: gene expression by L1000 assay

Increased expression (754):
KIFBP, HSPA1A, UBQLN2, NOTCH1, ETS1, MEST, ATP11B, TESK1, CDPF1, TENT4A, GADD45B, PPP1R13B, FUT1, ALAS1, PMM2, IFNAR1, RAB21, PMAIP1, CTSL, RGS2, TUBB6, UBE2L6, FRS2, GADD45A, EDN1,
PIK3CA, FOS, H2BC21, RPP38, MLLT11, ZFP36, CYCS, BAG3, PLP2, EGR1, CIAO3, BZW2, SOCS2, HTRA1, HSPA1B, SHB, CTSD, PTK2B, MSRA, MAP7, TRAPPC6A, CHAC1, SQOR, TES, NPDC1,
PLA2G4A, BUB1B, MMP2, H2BC12, NGRN, TGFB3, NVL, PTPRK, IL1B, DFFA, TBPL1, SMIM40, PTK2, PRR15L, CXCR4, NOL3, NIT1, CCL2, RAI14, ID2, BIRC2, RUSC2, SLC27A3, KITLG, BPHL,
CEBPD, TERT, IPO13, ARL4C, TRIM13, STX4, JUN, MOB3B, PTPN14, PDE9A, TSC22D3, FOSL1, DYRK3, SPSB1, TFAP2A, CD9, NMU, TIMP2, GFOD1, SPRYD7, DNMT3A, CAMSAP2, CLPX, PRKAG2, RTN2,
SLC9A2, LAP3, CORO1A, TBC1D15, ICAM5, THAP10, IGFBP3, CDC42EP1, FHL2, CALHM2, ATOSB, TAF13, GPC1, FZD1, GRB7, INPP1, LCN2, FGFR2, PTMS, SMNDC1, BEST2, RGS16, CAPN1, ESM1, CYP26A1,
FAIM, FEZF2, TBXA2R, TDP2, MSR1, RGCC, CABP2, CEMP1, LYN, EPHB2, PPY, CTNND1, CAB39L, NACAD, ZBTB3, FGF5, TERF2IP, KIF26B, RAMP2, CACNA1C, EXD3, ITGA5, ARC, PTPRF, MRPS10,
SNX13, SAMSN1, R3HCC1L, RIPK1, DSE, RNF115, ATF3, DNAJB5, FABP2, RTL8A, LPAR2, TNFRSF11A, EN1, SH3BP5, GRIN2A, HABP2, IQSEC2, FABP6, WDR46, GPR63, PXDN, ARHGAP8, IMPG2, STYK1, PARP6,
EFNB1, PRKX, DCHS1, BAMBI, NHLH2, JOSD1, MUC2, CDC50B, ANGPT2, MYOF, TRIM2, ADIRF, THSD4, JCAD, FKBP4, KCNA1, UGT1A8, AP3B2, POLM, ABHD6, ACVRL1, MYBL1, PLEK2, MEAK7, CA7,
IER5, KDR, NUP58, SLC27A6, RGS5, VSX1, EVL, RNF186, DCX, CHST4, DOC2A, TEX13A, MMRN2, WNT7A, ADAMTS12, CD200R1, POLR3C, RPS6KA6, RAC2, CALM3, APOBR, POU4F3, OCM2, PRSS16, PRUNE2,
NT5E, PRDM9, SLC25A28, CSF3, MBNL1, CDK7, HSPB3, GHR, PPARG, TULP3, HSPB1, ALOXE3, DPYSL3, MOCS1, LPAR3, TNFRSF10D, AIPL1, NTRK1, CAVIN1, TICAM1, CLEC5A, TNFAIP8L2-SCNM1, FBXO28, ZNF423, CCRL2,
CSNK1E, BLNK, CRYBB1, SYNPO, HLA-DMA, EMC10, ADAP2, TBX5, RAB33A, CREM, ADGRG1, COLEC10, CYP39A1, KLRB1, EXOC6B, GPR15, GHRH, SOX2, ZKSCAN4, ACTL8, HSPA6, PLVAP, TOMM34, ARMCX5-GPRASP2, FAM246A,
CNIH4, TBC1D22B, OPRD1, ZNG1A, H2BC3, ZNF155, SNX7, ARHGDIB, PLA2G2F, PLEKHA1, DNAJB2, DNTTIP2, TIPARP, PPP1R2C, ANGPTL2, OPN1MW3, SBDS, RBFOX2, SLC28A2, DNAJB4, ARNT2, NTSR1, ANO2, STK10, MRPS18A,
BRME1, PCDHA9, HOXD1, CLCA1, ADAM9, ANKRD40CL, BDKRB1, CA2, ARHGAP28, PRKG1, ETV3, MSN, CACNA2D1, NEUROG2, RPGRIP1, ZNF362, GRAPL, MILR1, FGF18, CRABP2, KLF11, DHX16, GBX2, MAG, CD44,
MAST2, COL8A2, PDPN, FLNC, IL37, EFNA2, ARHGEF16, MUC3B, NCS1, PAQR5, ZFPM2, SYNDIG1, MMP10, ZNF395, GDAP2, JMJD6, MMUT, GHSR, HHLA2, DNAJA3, ITGA8, HTR3B, PELI1, HSF4, AMELY,
SLC1A7, TRNAU1AP, CLDN7, PRKCQ, GNL1, TIPRL, TAGLN3, LGALS4, IER3, ASPN, SLC6A3, H1-5, GNL2, ACTL6B, AMOTL2, SCN4A, FAABTP, TEX14, POLH, SH2D3A, GPR162, FPR3, PPDPF, FRS3, COL4A6,
ZBTB35, MYCT1, PCDHGA11, PPP1R14D, NHERF2, UCP1, JUP, EHD2, CXXC4, TBCC, GNAT1, ST18, SMAD3, ZNF385D, GATA2, LRRC49, SLC9A3, EPN3, MYBPH, EVI2A, CRLF2, CHD6, C5AR2, OR2C1, ERC2,
ATG5, PPP2R5E, COL2A1, TREM2, FGD6, SAYSD1, WDR47, TUBAL3, ELMO3, ATOH1, PPARD, SYT13, STBD1, DRC11, ZNF804A, KIAA0513, PRMT8, BAD, MMP1, PRAMEF10, LAPTM5, SPATA7, NHERF4, CAV1, MYO1D,
EPAS1, INA, BRSK2, SHC1, MMP14, CRX, SOX14, SPAG8, ARL14, SEC14L4, H2BC6, RNF5, NUAK1, HPCAL1, CPLX3, TP73, SRI, KCNJ5, NKX6-1, CSNK1G1, ZNF215, ARID5B, PGAP4, SKIL, ANGPTL4,
SIX3, CHRM2, ARHGEF9, EGLN3, HEBP1, TXNRD1, ZBTB7C, ANKRD2, SEMA3D, UPP1, ZNF141, TLR3, IL5, CAMK1D, VEGFA, PFKFB3, EMP1, UNC5B, RMC1, CAMK4, SECTM1, GPR85, AANAT, ATP8B4, CPSF4,
TTYH1, ADAM2, ZNF74, LEFTY1, KIAA0408, GJB5, PRICKLE3, ZXDB, TP53BP2, RGPD1, GJA9, TEP1, DNAI4, CDHR1, PRKCI, PROCR, CYSLTR1, TLN1, TAF1B, EXT1, EML2, CCDC33, RPS6KA5, MRPL37, TRIM11,
UEVLD, PDE5A, TMEM158, HIC1, MSI1, F11R, POU6F2, SPINK4, AP4E1, NUP153, MAF, KCNC4, GAS6, BMP10, EPYC, LYZL6, ZG16, GSDMB, RPS6KA2, RAI2, PLEKHG6, PRDM14, CRMP1, NMBR, NR1H2,
SORBS3, ADRA1B, LTB, LY6G6C, HOXB8, KHDRBS2, GPR87, KLK15, APOA4, RGS1, MT1M, PACC1, SLC52A1, LRRC19, ARL15, TACR2, DGKA, MMP13, PLXNA2, C8G, PEA15, SIRT5, FRRS1L, CDX1, NCAN,
GK2, KDM6B, ATP6V1B1, SYP, NNAT, OXCT1, CACNG3, MAFF, NUDT11, NR2E3, BYSL, SOX4, TAF5L, MVP, FRMPD4, C3AR1, PPFIA2, DEFA5, MAP3K7CL, PTPRC, ROGDI, SPEG, ADCYAP1, ITGA2, MC3R,
HTR7, SLC4A1AP, SIRPA, MEF2C, LRFN3, RIPK4, MEP1B, MTSS1, MLLT1, PAFAH2, ENTPD2, DENND1B, LRIT1, PDHA2, CACNA1F, CDHR5, LPXN, H1-2, NKAIN1, GDI1, RASA3, NOL6, IQGAP1, SCHIP1, TBX6,
TAS2R3, MRPL18, SLC16A2, CD2AP, ATP1B4, ILF2, SEPTIN4, LTBP4, BFSP1, NXPE4, MORC3, PIK3IP1, BGN, ALX3, EPN2, TSPYL2, LMAN1L, KLHL1, PPM1E, CALB2, PRKACG, GUCA2B, WDR26, MAPK11, B3GALT1,
ANKRD37, ADAM11, KIRREL1, EZR, E4F1, GNAT2, GAL3ST4, F2RL1, GJD3, UFC1, SCRT1, GUCA2A, FOXJ2, SPOCK3, MID2, ZIC3, FETUB, RAB43, VSIG4, TMEM265, SRPK3, IRF6, STARD8, HTATSF1, BARX1,
MOK, CLDND1, PI4K2A, LDOC1, NR5A2, ADGRF5, CASP5, EPX, MPC2, RNF17, RXFP3, ORC3, DOC2B, FILIP1L, CNPY3, KRT12, ZKSCAN3, EDC3, PURG, GCNT4, GLT8D2, PBX1, TNFSF14, LY6H, HCFC1R1,
SSTR3, TAB1, TEAD3, CAMK2N1, SLC2A5, GJB4, ZCCHC10, CDX2, HOXA3, AFF4, RASAL2, PPWD1, TAS2R9, ELAVL4, NOX1, JHY, RADX, HYI, CD6, NEUROG1, CCL24, NACA2, EFNB3, GUCY2C, WBP2,
TOMM40, CACNA1E, KIAA1614, TACR3, APOBEC3G, NTF3, ADRA2B, CHMP2B, MAGIX, PAFAH1B1, ABCC5, MAD2L1BP, EFNA1, RHCE, ARMCX4, INSRR, CRYGA, BTG3, CEP15, BCO1, TRPC6, GALP, CHMP5, THBS3, ERN1,
PDCD6, NKRF, LARP6, BTK, GALR2, TCP11, FRMD4B, PTK7, SLC17A4, CDKL1, CLK3, PTPN21, ARHGAP22, RAB25, BACH2, ANXA1, CYTH2, GABRA4, SRD5A2, RAPGEF5, SH2B3, REL, IFT140, CLDN14, H2AC19,
TFDP3, AFDN, MSX2, APOL5

Decreased expression (449):
ETFB, UBE3C, PLEKHJ1, PCCB, ZNF586, PYCR1, ABCB6, LRPAP1, TCTN1, IDH1, CEBPA, B4GAT1, USP6NL, PGM1, SUV39H1, NNT, ARFIP2, GLOD4, STK25, TATDN2, GAA, AKR7A2, PROS1, SLC5A6, CD320,
GALE, INTS3, STUB1, NFKBIA, NIPSNAP1, SLC2A6, PPP2R3C, LBR, CRTAP, PRCP, ST6GALNAC2, TSEN2, PIP4K2B, PLOD3, CDK6, NISCH, PSMG1, ANKRD10, ASPSCR1, MRPL12, GNAS, PCK2, ICAM3, LDHD, TARBP1,
MRPS2, CNDP2, KDM3A, ABCF3, CDC25B, ATP6V0B, RRAGA, TIMM17B, TCERG1, PAFAH1B3, G3BP1, SCCPDH, MLEC, CASP3, ELAVL1, ERBB2, STAT1, PEG10, PUF60, KIF2C, FGFR4, YTHDF1, C2CD5, EIF4EBP1, TXLNA,
RBM14-RBM4, FDFT1, TIMM9, HSD17B11, BLMH, PLS1, NUP210, PCBD1, PECR, IARS2, TRAPPC3, MAP4K4, MRPS16, MAP3K4, RSU1, PNKP, CDK4, ALG6, TSPAN4, HMGCS1, AMDHD2, LOC112694756, SOAT2, LPGAT1, MGA,
DAG1, PDIA5, PGAM4, GTPBP8, PPP1CA, BST2, CDH2, SLC37A4, CCNA2, NCK1, RAB4A, MBNL3, TLCD3A, CASC3, PEBP1, UGT2B28, STAMBP, SDHB, ENDOG, GAS2, RBM15B, PHGDH, CHPT1, KIF14, DHX29,
RPIA, GPD1L, PIK3R4, VDAC1, PSRC1, SEC61A1, ZDHHC6, LAGE3, DCPS, ADO, OXA1L, MINDY1, PSME1, EDEM1, GFUS, ENTPD6, NT5DC2, TMEM147, ANKRD17, CCT7, TBC1D5, PRMT1, ACAA1, MKRN2, SLC25A13,
CIRBP, MYLK, CAPN7, POLA1, RALGDS, NDUFS7, SRSF9, BNIP3L, MTA1, HDAC2, RBBP4, SLC35B1, SACM1L, SYNGR3, SRPRB, NCK2, PKIG, ANXA7, CLTC, RFC2, HDAC3, FBXO7, TMX1, PCM1, BCL7B,
LSM7, COG4, TFB1M, PSMD8, GCDH, SKIC2, DCXR, SNX17, U2SURP, BDH1, ERO1A, MYC, AGMAT, TSPAN6, ZNF556, HACD3, PEPD, CMTM6, CAPNS1, ALG8, MRPL23, GMPPA, AKAP8, TIMM13, SCARB1,
CHMP4B, CNNM3, GLB1, P4HB, SEMA4D, R3HDM2, SLC47A1, GET1, GRSF1, PHKB, LSM6, ALDH1A1, ATIC, KDELR2, PARP1, SLC35H1, FAM168A, ZNF106, TBC1D10C, ANO10, TTC28, GOLGA8A, EIF4B, TESC, POLR2I,
FZD4, ZNF134, ASXL2, ICMT, ATP5F1A, NCOA1, DNAJC24, DSG2, BUD23, AXIN1, ROBO1, GALK1, NCLN, PIGG, IFRD2, NUDCD3, ARL6IP4, CTDSP1, SSUH2, POLR1A, SLC30A9, DCTD, VAPA, E2F5, GPS1,
HEATR1, LRRC20, SEC16A, DNAJC13, STT3A, AFG3L2, METTL9, HADH, TRAP1, RELN, S100B, RNPS1, UTP20, CRYZ, SIRAL2, GYS1, PDF, ARFGAP2, RCN1, DNAJC10, CDC20, PLAGL2, CARMIL1, SRRD, PUM2,
SLIRP, AARS1, PARP2, CHL1, ADI1, KDM3B, TMPRSS11E, HSD17B10, ACTMAP, CPVL, GNAI2, RYK, TRAPPC4, CST3, MLANA, TYR, OXSM, LRBA, BNIP3, TALDO1, CHEK1, XYLT2, POP5, SAMM50, TRAPPC12,
MAEA, EED, PTPN12, SNX11, PTDSS1, COQ2, ATP6V0E2, PFAS, CCL18, CENPA, UBE2G2, JADE1, DUS1L, ATMIN, STRA6, UBE2K, ASF1B, IGF2R, EIF5, LYRM1, SRMS, GMDS, IMPA2, MED28, PAICS,
CWC25, OAZ1, IDE, VOPP1, TTC38, UBP1, CSTF3, FKBP3, ALDH18A1, MRFAP1L1, COG7, CRLF1, PPIC, KIAA0232, DMAC2L, CHEK2, TM9SF2, NDUFA3, CADPS2, SPDEF, MIS18A, FASTKD5, LETM1, CXCL8, RPA3,
HOMER1, THEM6, GFPT1, CNPY2, ALG9, PAXIP1, LOC128031832, CD151, NFRKB, CHST2, ASAP1, ABHD14A, NLRX1, TMEM135, PTBP1, ALX1, AK4, TMX4, PPP4R3B, LRIG1, ZCCHC24, EHBP1, NELFB, DECR1, TOP2B,
EPB41L2, PIH1D1, TIMM10B, CENPX, IQGAP2, UROS, NAP1L4, HEATR3, MEX3C, UQCR10, P4HA2, NME4, LIME1, RPN1, FAM193A, TMEM97, QDPR, AKT1, CNIH1, SLC39A4, UQCRQ, ACBD4, HSD17B12, CLCC1, MGST2,
SCAF8, HNRNPD, FOXRED2, SCAND1, USP7, RNF4, RPS26, PDIA6, PACSIN3, GP1BA, RPN2, SNX6, OLA1, SNRPF, AACS, NUDT18, TBC1D16, MPHOSPH9, PPM1H, NHP2, MAP2K2, AFTPH, EML4, NELFA, MAGED1,
BLCAP, BMAL2, NSF, SELL, ACOX3, YARS1, DDX6, NEK4, KLC1, STX16, PMPCA, MTCH2, MAGEA1, GIGYF2, TM9SF4, ANAPC15, NAAA, FGG, PTCD3, IBTK, UGDH, BCLAF1, CDC45, NDC1

Set: CRCGN010_HEPG2_24H:O19
thiram 39.6 um perturbation at 24 h in HEPG2 (Carcinogenome)
